# CPC006 HT115 6H-BRD-K01868942-160.0

Organism: Homo sapiens
Source: Enrichr library LINCS L1000 Chem Pert
Set type: genes differentially expressed after treatment with a drug or compound
Resource: https://clue.io/

Up-regulated or higher (88):
- ABCF2 (ATP binding cassette subfamily F member 2)
- ADAMTS8 (ADAM metallopeptidase with thrombospondin type 1 motif 8)
- ALG12 (ALG12 alpha-1,6-mannosyltransferase)
- APBA1 (amyloid beta precursor protein binding family A member 1)
- APMAP (adipocyte plasma membrane associated protein)
- ARFGAP1 (ARF GTPase activating protein 1)
- ARHGAP33 (Rho GTPase activating protein 33)
- ARHGAP35 (Rho GTPase activating protein 35)
- ARIH2 (ariadne RBR E3 ubiquitin protein ligase 2)
- ATP5F1D (ATP synthase F1 subunit delta)
- ATP5MJ (ATP synthase membrane subunit j)
- BBS4 (Bardet-Biedl syndrome 4)
- BMP15 (bone morphogenetic protein 15)
- CACNA1I (calcium voltage-gated channel subunit alpha1 I)
- CDC14B (cell division cycle 14B)
- CDC16 (cell division cycle 16)
- CDH3 (cadherin 3)
- CEP68 (centrosomal protein 68)
- CHAC1 (ChaC glutathione specific gamma-glutamylcyclotransferase 1)
- CLU (clusterin)
- COPS7B (COP9 signalosome subunit 7B)
- COPS8 (COP9 signalosome subunit 8)
- COPZ1 (coat protein complex I subunit zeta 1)
- COX7A2 (cytochrome c oxidase subunit 7A2)
- CSK (C-terminal Src kinase)
- CTSL (cathepsin L)
- DICER1 (dicer 1, ribonuclease III)
- DNMT3L (DNA methyltransferase 3 like)
- DOCK6 (dedicator of cytokinesis 6)
- DPYSL4 (dihydropyrimidinase like 4)
- DR1 (down-regulator of transcription 1)
- DTNA (dystrobrevin alpha)
- ENSA (endosulfine alpha)
- ERG (ETS transcription factor ERG)
- EXT1 (exostosin glycosyltransferase 1)
- FBXO9 (F-box protein 9)
- GJB3 (gap junction protein beta 3)
- GNAT1 (G protein subunit alpha transducin 1)
- GOLGA2 (golgin A2)
- GPATCH1 (G-patch domain containing 1)
- GRM4 (glutamate metabotropic receptor 4)
- HAVCR1 (hepatitis A virus cellular receptor 1)
- HLA-DRA (major histocompatibility complex, class II, DR alpha)
- HRC (histidine rich calcium binding protein)
- HTR3A (5-hydroxytryptamine receptor 3A)
- HTR5A (5-hydroxytryptamine receptor 5A)
- HUNK (hormonally up-regulated Neu-associated kinase)
- HUS1 (HUS1 checkpoint clamp component)
- IARS2 (isoleucyl-tRNA synthetase 2, mitochondrial)
- IDH3A (isocitrate dehydrogenase (NAD(+)) 3 catalytic subunit alpha)
- IGHM (immunoglobulin heavy constant mu)
- IGSF3 (immunoglobulin superfamily member 3)
- IL16 (interleukin 16)
- ITGA8 (integrin subunit alpha 8)
- ITIH4 (inter-alpha-trypsin inhibitor heavy chain 4)
- JAG2 (jagged canonical Notch ligand 2)
- KIF3B (kinesin family member 3B)
- MAPK1IP1L (mitogen-activated protein kinase 1 interacting protein 1 like)
- MAT2A (methionine adenosyltransferase 2A)
- MIA2 (MIA SH3 domain ER export factor 2)
- MLEC (malectin)
- MTCL1 (microtubule crosslinking factor 1)
- MYO10 (myosin X)
- NCK1 (NCK adaptor protein 1)
- P2RY14 (purinergic receptor P2Y14)
- P2RY2 (purinergic receptor P2Y2)
- PAFAH1B3 (platelet activating factor acetylhydrolase 1b catalytic subunit 3)
- PDE4DIP (phosphodiesterase 4D interacting protein)
- PLEKHH3 (pleckstrin homology, MyTH4 and FERM domain containing H3)
- PPFIBP2 (PPFIB scaffold protein 2)
- PPIA (peptidylprolyl isomerase A)
- PRKCI (protein kinase C iota)
- PRSS23 (serine protease 23)
- RAB11B (RAB11B, member RAS oncogene family)
- RBCK1 (RANBP2-type and C3HC4-type zinc finger containing 1)
- RELB (RELB proto-oncogene, NF-kB subunit)
- SMC3 (structural maintenance of chromosomes 3)
- SULT1E1 (sulfotransferase family 1E member 1)
- TALDO1 (transaldolase 1)
- TANC2 (tetratricopeptide repeat, ankyrin repeat and coiled-coil containing 2)
- TAOK1 (TAO kinase 1)
- TBC1D1 (TBC1 domain family member 1)
- TCP10L3 (t-complex 10 like 3 (pseudogene))
- TCP11L1 (t-complex 11 like 1)
- WASHC3 (WASH complex subunit 3)
- WNT7A (Wnt family member 7A)
- XBP1 (X-box binding protein 1)
- XK (X-linked Kx blood group antigen, Kell and VPS13A binding protein)

Down-regulated or lower (63):
- ADCK2 (aarF domain containing kinase 2)
- ADK (adenosine kinase)
- ADSL (adenylosuccinate lyase)
- ALDH18A1 (aldehyde dehydrogenase 18 family member A1)
- ALDH3B1 (aldehyde dehydrogenase 3 family member B1)
- AMT (aminomethyltransferase)
- AMZ2 (archaelysin family metallopeptidase 2)
- APOC4 (apolipoprotein C4)
- APOOL (apolipoprotein O like)
- ARHGAP25 (Rho GTPase activating protein 25)
- ASF1A (anti-silencing function 1A histone chaperone)
- ASGR2 (asialoglycoprotein receptor 2)
- ASH1L (ASH1 like histone lysine methyltransferase)
- ATF4 (activating transcription factor 4)
- B3GALT1 (beta-1,3-galactosyltransferase 1)
- BCR (BCR activator of RhoGEF and GTPase)
- BMAL1 (basic helix-loop-helix ARNT like 1)
- BRCA2 (BRCA2 DNA repair associated)
- CCL19 (C-C motif chemokine ligand 19)
- CCL5 (C-C motif chemokine ligand 5)
- CCL7 (C-C motif chemokine ligand 7)
- CD207 (CD207 molecule)
- CDC25B (cell division cycle 25B)
- CDK7 (cyclin dependent kinase 7)
- CHI3L1 (chitinase 3 like 1)
- CIB2 (calcium and integrin binding family member 2)
- CIRBP (cold inducible RNA binding protein)
- CMPK1 (cytidine/uridine monophosphate kinase 1)
- CORO1A (coronin 1A)
- CPNE3 (copine 3)
- CRB1 (crumbs cell polarity complex component 1)
- CTNND1 (catenin delta 1)
- DNPH1 (2'-deoxynucleoside 5'-phosphate N-hydrolase 1)
- DPP3 (dipeptidyl peptidase 3)
- DPY19L2P2 (DPY19L2 pseudogene 2)
- DUSP22 (dual specificity phosphatase 22)
- EDNRA (endothelin receptor type A)
- EHMT1 (euchromatic histone lysine methyltransferase 1)
- EIF2B3 (eukaryotic translation initiation factor 2B subunit gamma)
- ENPP4 (ectonucleotide pyrophosphatase/phosphodiesterase 4)
- ERLIN1 (ER lipid raft associated 1)
- FKBP1A (FKBP prolyl isomerase 1A)
- FZD7 (frizzled class receptor 7)
- H1-6 (H1.6 linker histone, cluster member)
- H2BC4 (H2B clustered histone 4)
- HNRNPH2 (heterogeneous nuclear ribonucleoprotein H2)
- IDH2 (isocitrate dehydrogenase (NADP(+)) 2)
- KDSR (3-ketodihydrosphingosine reductase)
- KLK8 (kallikrein related peptidase 8)
- KNOP1 (lysine rich nucleolar protein 1)
- LST1 (leukocyte specific transcript 1)
- NALF2 (NALCN channel auxiliary factor 2)
- ODR4 (odr-4 GPCR localization factor homolog)
- OLFM1 (olfactomedin 1)
- OLFML2B (olfactomedin like 2B)
- P4HA2 (prolyl 4-hydroxylase subunit alpha 2)
- PLPP1 (phospholipid phosphatase 1)
- PLSCR2 (phospholipid scramblase 2)
- PLXND1 (plexin D1)
- SLC29A1 (solute carrier family 29 member 1 (Augustine blood group))
- SLC38A6 (solute carrier family 38 member 6)
- TMEM258 (transmembrane protein 258)
- TMEM267 (transmembrane protein 267)
